DTP3_NCI-H460
Homo sapiens, Harmonizome dataset Tahoe Therapeutics Tahoe 100M Perturbation Atlas

DTP3 perturbation in NCI-H460 cell line (Tahoe Therapeutics)

Set type: drug perturbation
Association: gene-drug perturbation associations by differential expression of gene following drug perturbation
Measurement: gene expression by RNA-seq

Increased expression (100):
- CDH11 (cadherin 11)
- DST (dystonin)
- SPOCK1 (SPARC (osteonectin), cwcv and kazal like domains proteoglycan 1)
- PSD3 (pleckstrin and Sec7 domain containing 3)
- EEF2 (eukaryotic translation elongation factor 2)
- ASPH (aspartate beta-hydroxylase)
- PDE10A (phosphodiesterase 10A)
- MAML3 (mastermind like transcriptional coactivator 3)
- TRIO (trio Rho guanine nucleotide exchange factor)
- GPRC5A (G protein-coupled receptor class C group 5 member A)
- NALF1 (NALCN channel auxiliary factor 1)
- GRAMD1B (GRAM domain containing 1B)
- CDH13 (cadherin 13)
- IGF1R (insulin like growth factor 1 receptor)
- SMOC1 (SPARC related modular calcium binding 1)
- DYNC1H1 (dynein cytoplasmic 1 heavy chain 1)
- AGAP1 (ArfGAP with GTPase domain, ankyrin repeat and PH domain 1)
- KYNU (kynureninase)
- NONO (non-POU domain containing octamer binding)
- TBXT (T-box transcription factor T)
- PM20D1 (peptidase M20 domain containing 1)
- PDLIM5 (PDZ and LIM domain 5)
- DOCK4 (dedicator of cytokinesis 4)
- PDE3A (phosphodiesterase 3A)
- RTN1 (reticulon 1)
- HDAC4 (histone deacetylase 4)
- PDE4D (phosphodiesterase 4D)
- HNRNPH1 (heterogeneous nuclear ribonucleoprotein H1)
- SRRM2 (serine/arginine repetitive matrix 2)
- RPL31 (ribosomal protein L31)
- DOCK5 (dedicator of cytokinesis 5)
- RPL3 (ribosomal protein L3)
- PBX1 (PBX homeobox 1)
- SLC7A11 (solute carrier family 7 member 11)
- HNRNPA2B1 (heterogeneous nuclear ribonucleoprotein A2/B1)
- PTPRM (protein tyrosine phosphatase receptor type M)
- PLCB1 (phospholipase C beta 1)
- SAMD4A (sterile alpha motif domain containing 4A)
- HSP90AB1 (heat shock protein 90 alpha family class B member 1)
- HNRNPA1 (heterogeneous nuclear ribonucleoprotein A1)
- SMYD3 (SET and MYND domain containing 3)
- SERPINE2 (serpin family E member 2)
- RPL23 (ribosomal protein L23)
- HNRNPU (heterogeneous nuclear ribonucleoprotein U)
- SH3KBP1 (SH3 domain containing kinase binding protein 1)
- MYH9 (myosin heavy chain 9)
- NPAS2 (neuronal PAS domain protein 2)
- AHNAK (AHNAK nucleoprotein)
- EPB41L3 (erythrocyte membrane protein band 4.1 like 3)
- RPH3AL (rabphilin 3A like (without C2 domains))
- COL4A5 (collagen type IV alpha 5 chain)
- RLIM (ring finger protein, LIM domain interacting)
- KIAA0825 (KIAA0825)
- IMMP2L (inner mitochondrial membrane peptidase subunit 2)
- PRKAA2 (protein kinase AMP-activated catalytic subunit alpha 2)
- PRKN (parkin RBR E3 ubiquitin protein ligase)
- FLNA (filamin A)
- CTIF (cap binding complex dependent translation initiation factor)
- HSPA8 (heat shock protein family A (Hsp70) member 8)
- LOC112694756 (uncharaterized LOC112694756)
- CYP1B1 (cytochrome P450 family 1 subfamily B member 1)
- IGFBP3 (insulin like growth factor binding protein 3)
- COL5A2 (collagen type V alpha 2 chain)
- GDA (guanine deaminase)
- ADGRD1 (adhesion G protein-coupled receptor D1)
- NPM1 (nucleophosmin 1)
- SMAD2 (SMAD family member 2)
- SPTBN1 (spectrin beta, non-erythrocytic 1)
- PLEC (plectin)
- PTEN (phosphatase and tensin homolog)
- COL8A1 (collagen type VIII alpha 1 chain)
- MAFK (MAF bZIP transcription factor K)
- TNRC18 (trinucleotide repeat containing 18)
- HSP90AA1 (heat shock protein 90 alpha family class A member 1)
- DNAJC5 (DnaJ heat shock protein family (Hsp40) member C5)
- ANKRD11 (ankyrin repeat domain 11)
- ATXN1 (ataxin 1)
- RPS12 (ribosomal protein S12)
- DPP10 (dipeptidyl peptidase like 10)
- NCOR2 (nuclear receptor corepressor 2)
- EIF4B (eukaryotic translation initiation factor 4B)
- TBC1D8 (TBC1 domain family member 8)
- PDE7B (phosphodiesterase 7B)
- PCBP3 (poly(rC) binding protein 3)
- RPS4Y1 (ribosomal protein S4 Y-linked 1)
- RPS4X (ribosomal protein S4 X-linked)
- NIBAN2 (niban apoptosis regulator 2)
- COL4A6 (collagen type IV alpha 6 chain)
- RPS17 (ribosomal protein S17)
- YWHAE (tyrosine 3-monooxygenase/tryptophan 5-monooxygenase activation protein epsilon)
- PABPC1 (poly(A) binding protein cytoplasmic 1)
- YWHAG (tyrosine 3-monooxygenase/tryptophan 5-monooxygenase activation protein gamma)
- RERE (arginine-glutamic acid dipeptide repeats)
- INTS6 (integrator complex subunit 6)
- EXOC4 (exocyst complex component 4)
- RAB3B (RAB3B, member RAS oncogene family)
- NFE2L2 (NFE2 like bZIP transcription factor 2)
- ADARB2 (adenosine deaminase RNA specific B2 (inactive))
- HUWE1 (HECT, UBA and WWE domain containing E3 ubiquitin protein ligase 1)
- CSGALNACT1 (chondroitin sulfate N-acetylgalactosaminyltransferase 1)

Decreased expression (100):
- GAPDH (glyceraldehyde-3-phosphate dehydrogenase)
- FN1 (fibronectin 1)
- NAMPT (nicotinamide phosphoribosyltransferase)
- CD55 (CD55 molecule (Cromer blood group))
- HSP90B1 (heat shock protein 90 beta family member 1)
- TM4SF1 (transmembrane 4 L six family member 1)
- GBE1 (1,4-alpha-glucan branching enzyme 1)
- TFPI2 (tissue factor pathway inhibitor 2)
- HSPA5 (heat shock protein family A (Hsp70) member 5)
- ESYT2 (extended synaptotagmin 2)
- SCD (stearoyl-CoA desaturase)
- TPT1 (tumor protein, translationally-controlled 1)
- ERO1A (endoplasmic reticulum oxidoreductase 1 alpha)
- NBEAL1 (neurobeachin like 1)
- SPAG9 (sperm associated antigen 9)
- PTPN12 (protein tyrosine phosphatase non-receptor type 12)
- CXCL8 (C-X-C motif chemokine ligand 8)
- IFIT3 (interferon induced protein with tetratricopeptide repeats 3)
- GOLGA4 (golgin A4)
- P4HA1 (prolyl 4-hydroxylase subunit alpha 1)
- SLC2A3 (solute carrier family 2 member 3)
- FNDC3A (fibronectin type III domain containing 3A)
- SRGN (serglycin)
- PTMA (prothymosin alpha)
- PDIA3 (protein disulfide isomerase family A member 3)
- MCL1 (MCL1 apoptosis regulator, BCL2 family member)
- RGS2 (regulator of G protein signaling 2)
- NUCKS1 (nuclear casein kinase and cyclin dependent kinase substrate 1)
- TNFAIP3 (TNF alpha induced protein 3)
- RTN4 (reticulon 4)
- UBC (ubiquitin C)
- RPS2 (ribosomal protein S2)
- RABGEF1 (RAB guanine nucleotide exchange factor 1)
- NDRG1 (N-myc downstream regulated 1)
- IL6 (interleukin 6)
- P4HB (prolyl 4-hydroxylase subunit beta)
- KMT2C (lysine methyltransferase 2C)
- BASP1 (brain abundant membrane attached signal protein 1)
- SEMA3A (semaphorin 3A)
- PRKRIP1 (PRKR interacting protein 1)
- TFPI (tissue factor pathway inhibitor)
- MXI1 (MAX interactor 1, dimerization protein)
- ELL2 (elongation factor for RNA polymerase II 2)
- KMT2E (lysine methyltransferase 2E (inactive))
- ZC3HAV1 (zinc finger CCCH-type containing, antiviral 1)
- STC1 (stanniocalcin 1)
- RAB1A (RAB1A, member RAS oncogene family)
- FTL (ferritin light chain)
- ERRFI1 (ERBB receptor feedback inhibitor 1)
- UBA6 (ubiquitin like modifier activating enzyme 6)
- ATP2B1 (ATPase plasma membrane Ca2+ transporting 1)
- IFIH1 (interferon induced with helicase C domain 1)
- HILPDA (hypoxia inducible lipid droplet associated)
- FAM13A (family with sequence similarity 13 member A)
- CNOT2 (CCR4-NOT transcription complex subunit 2)
- TGFBI (transforming growth factor beta induced)
- KTN1 (kinectin 1)
- STARD4 (StAR related lipid transfer domain containing 4)
- ITGA2 (integrin subunit alpha 2)
- SEC24A (SEC24 homolog A, COPII component)
- RBPJ (recombination signal binding protein for immunoglobulin kappa J region)
- PPFIBP1 (PPFIB scaffold protein 1)
- SBF2 (SET binding factor 2)
- LRRFIP1 (LRR binding FLII interacting protein 1)
- CCDC88A (coiled-coil and HOOK domain protein 88A)
- NCOA7 (nuclear receptor coactivator 7)
- GNAS (GNAS complex locus)
- RPL38 (ribosomal protein L38)
- SLC39A8 (solute carrier family 39 member 8)
- SLC7A2 (solute carrier family 7 member 2)
- RBMS3 (RNA binding motif single stranded interacting protein 3)
- SUCO (SUN domain containing ossification factor)
- SEC31A (SEC31 homolog A, COPII component)
- TAF1D (TATA-box binding protein associated factor, RNA polymerase I subunit D)
- ERC2 (ELKS/RAB6-interacting/CAST family member 2)
- ABL2 (ABL proto-oncogene 2, non-receptor tyrosine kinase)
- FTH1 (ferritin heavy chain 1)
- EGR1 (early growth response 1)
- DGKD (diacylglycerol kinase delta)
- CA12 (carbonic anhydrase 12)
- CEP350 (centrosomal protein 350)
- ASH1L (ASH1 like histone lysine methyltransferase)
- LMAN1 (lectin, mannose binding 1)
- CEP170 (centrosomal protein 170)
- ITGB1 (integrin subunit beta 1)
- ATP1B3 (ATPase Na+/K+ transporting subunit beta 3)
- WDR45B (WD repeat domain 45B)
- PDGFA (platelet derived growth factor subunit A)
- PNPLA8 (patatin like domain 8, phospholipase A2)
- ZNF292 (zinc finger protein 292)
- TENT5A (terminal nucleotidyltransferase 5A)
- RPS6KA3 (ribosomal protein S6 kinase A3)
- ACBD3 (acyl-CoA binding domain containing 3)
- BMERB1 (bMERB domain containing 1)
- ARID4B (AT-rich interaction domain 4B)
- S100A6 (S100 calcium binding protein A6)
- WSB1 (WD repeat and SOCS box containing 1)
- RPL36A (ribosomal protein L36a)
- SEPTIN7 (septin 7)
- S100A10 (S100 calcium binding protein A10)
